Organism: Homo sapiens
Source: Harmonizome dataset LINCS L1000 CMAP Signatures of Differentially Expressed Genes for Small Molecules
Set type: small molecule perturbation
Association: gene-small molecule associations by differential expression of gene following small molecule perturbation
Measurement: gene expression by L1000 assay

Increased expression (139):
1060P11.3, ABCC3, AGR2, AHNAK, AKR1B10, AKR1C1, AKR1C2, ALDH3B1, AMIGO2, ANK3, ANXA4, ARMCX1, ATP2B1, ATP5MC2, BCAS3, C5orf15, CAMLG, CAPN1, CCNG2, CD55, CDIPT, CDK19, CHL1, CITED2, CLDN10,
CP, CPD, CRIP1, CTDSP2, CTSA, CTSB, CTSC, CYP1B1, DPP4, EFNA1, EIF3F, EIF4B, EMX2, EPS8, FAXDC2, FGG, FOXO4, FXYD2, GABARAPL1, GLUL, GOLGA8H, GPR137B, GPX3, GRN, GSN,
H2AC6, H2BC5, HBP1, HGF, HGSNAT, HMOX1, IDS, IFITM1, IGBP1, IL1R1, IRS1, JUP, KAT6B, KCNJ15, KCNJ16, KLF6, KLHL24, KYNU, LETMD1, LGALS3, LMBRD1, LRP10, LXN, MAP2K5, MARCKSL1,
MINDY1, MTMR11, MUC1, MVP, MXI1, MXRA5, NBR1, NEAT1, NFE2L1, NOP53, NUPR1, ORAI3, PABPC4, PAPSS2, PCBP2, PDGFD, PDZK1IP1, PGLS, PIGP, PLIN2, PLPP3, POLD4, POLR1D, PSAP, QPCT,
RAB11FIP2, RAB31, RAB9A, RAP1GAP, RARRES1, RBM47, RETREG2, RRAGD, S100P, SAT1, SCNN1A, SEL1L3, SELENOP, SERINC3, SERPINF1, SGK1, SKAP2, SLC25A6, SLC35E2B, SMAD3, SMPDL3A, SNHG32, SNX1, SULT1A1, TCTA,
TFPI, TPP1, TRIM8, TSC22D3, TSPAN31, TXNIP, VAT1, VCAN, VDAC1, WDR13, WDR45, WDTC1, ZNF277, ZNF91

Decreased expression (128):
TIMELESS, PHGDH, TYMS, CSRP2, CALML3, MCM3, PSPH, DDIT4, SLC7A5, CEP55, CDC25A, POLE2, MYBL1, VRK1, EZH2, APOBEC3B, CCL2, EIF4E, NME1, ZWINT, GABRP, GBP1, HELLS, MCM4, KIF18B,
LEF1, MCM5, KPNA2, MCM10, DNAJC9, HSPA4L, AURKA, PFKFB3, NCAPG2, GINS1, KIF11, PCLAF, PLK1, ITGA6, FABP1, MKI67, TPX2, GPER1, TFRC, TMPO, UBE2S, SRGN, MAD2L1, PRC1, ATAD2,
TRIP13, TOP2A, EXO1, KIF20A, CDC7, PRKAR2B, TCL1A, CEACAM1, TNC, GAL, MELK, CA2, FEN1, MCM7, EIF4EBP1, PCNA, EREG, PBK, CNN3, RFC4, FANCI, CCNA2, ANP32E, NCAPH, CENPA,
MYBL2, KIF14, OLFM4, LUM, CCNF, SPDL1, RRM2, BAZ1A, IL1RN, DNMT1, LMNB1, S100A2, THBS1, LTF, NTRK2, FOSL1, RRM1, TACC3, DLGAP5, USP1, DTL, RTN1, TK1, NOLC1, CKS2,
CDK1, CENPU, CTPS1, MCM6, RFC3, CCND1, SMC2, CD24, KRT15, IGFBP3, RFC5, MCM2, CXCL1, TUBG1, GINS2, LAPTM4B, CDK2, JCHAIN, CDCA4, CDC6, AK1, NCAPD3, SFRP1, DSCC1, BIRC5,
NEK2, FABP5, HNRNPAB

Gene list: BRD-K42918627_GSK-2126458_HCC515_24_h_1.11_um
